Organism: Homo sapiens
Source: Enrichr library LINCS L1000 Chem Pert
Set type: genes differentially expressed after treatment with a drug or compound
Resource: https://clue.io/

Up-regulated or higher (26):
P2RY13, GPR161, ADH5, HAVCR1, CPS1, LSM14A, CCND1, EFCAB11, NRG1, BAX, MNAT1, CASP10, GGCX, ANO2, CORO1A, PROS1, ANO1, NCK1, ETHE1, BID, MOG, ASMT, APPBP2, LINC03124, XBP1,
EPAS1

Down-regulated or lower (17):
- AASS (aminoadipate-semialdehyde synthase)
- ABCC6 (ATP binding cassette subfamily C member 6)
- AKT1 (AKT serine/threonine kinase 1)
- CCDC144A (coiled-coil domain containing 144A)
- CCDC30 (coiled-coil domain containing 30)
- CCKAR (cholecystokinin A receptor)
- CDKN2D (cyclin dependent kinase inhibitor 2D)
- CPSF7 (cleavage and polyadenylation specific factor 7)
- CRBN (cereblon)
- CREB1 (cAMP responsive element binding protein 1)
- CRYGB (crystallin gamma B)
- IL27RA (interleukin 27 receptor subunit alpha)
- KIF5C (kinesin family member 5C)
- MLEC (malectin)
- PAK4 (p21 (RAC1) activated kinase 4)
- PLS1 (plastin 1)
- TGM1 (transglutaminase 1)

Gene list: CPC011 VCAP 24H-latanoprost-10.0
